CRCGN008_HEPG2_24H:I06
Homo sapiens, Harmonizome dataset Carcinogenome Chemical Perturbation Carcinogenicity Signatures

methotrexate 0.65 um perturbation at 24 h in HEPG2 (Carcinogenome)

Set type: small molecule perturbation
Association: gene-small molecule perturbation associations by differential expression of gene following small molecule perturbation
Measurement: gene expression by L1000 assay

Increased expression (198):
CDPF1, CNPY3, INPP1, KIFBP, TUBB6, NPDC1, TIMP2, IGFBP3, PPARG, ZFP36, C2CD2, P4HTM, CDC45, IER3, GLRX, ACOT9, INPP4B, MVP, S100A4, NUDT9, RFNG, SQOR, LGALS8, DUSP6, CCP110,
P4HA2, RALB, BAD, EDN1, DDB2, BPHL, TRIB1, SLC35F2, AUP1, SPAG7, CHN1, H2BC12, GSTZ1, RBPJ, GPER1, VAT1, SH3BGRL3, SLC75A1, KHDC4, JADE2, TWF2, CLPX, TERF2IP, AMOTL2, SQSTM1,
EPHA2, FBXO7, BLVRA, SKIC2, ERCC5, MICALL1, ATP6V1F, ARL4C, CLTB, GNL1, ATP6V1E1, DDX27, RAI14, CRTAP, RB1CC1, TNIP1, MACF1, PXDC1, BAG3, JOSD1, PROCR, SF3B2, TRMT112, CD58, CEP57,
DOHH, ARFGAP3, CAMLG, CDK7, TIMP1, GOLT1B, PNKP, UBE2Q1, ATP1B1, SEMA3B, PLK3, WDR13, FAT1, TOMM34, LAP3, DNM3, LOC124907782, DNAJB2, RBMS2, MON1B, NMU, MBNL1, CD63, VGLL4, ZMIZ1,
PTTG1IP, ATP9A, IL3RA, SFXN3, POLD4, DYNC1I2, STN1, SNRNP35, ZNF205, TUT1, DKK1, RNF5, KCTD17, MGLL, SMAD3, GABARAPL1, TNIP2, TRIM8, EIF4A2, WASF3, SART1, TMEM50A, SERINC1, ATF3, AGTR1,
EGR1, CASC3, SGCB, APP, ANXA11, TAF2, GNA15, EMP1, BNIP3L, DDR1, CTNNAL1, DSG2, UBR2, RASAL2, SOX4, SUN2, MTCH1, TM9SF2, TESK1, IL4R, GPRC5A, MPHOSPH10, GDI1, POLH, RAB4A,
ADGRG6, PLA2G4C, FXYD5, CTTN, MED15, PMAIP1, NR2F2, PICK1, RAB13, DYNLT3, TBC1D15, ABCG1, SRP54, SYF2, TNFRSF21, LANCL2, DYNC1H1, ABLIM3, ANKRA2, SAA2, METTL25B, TSPAN6, PTPN1, MYO9A, ZC3H7A,
TXNL4B, EIF2B2, ECD, STX12, POLL, DDAH1, NDUFB8, ITGA2, CEP170, MAP1S, PAPSS1, ADGRF1, CYFIP1, OR10H1, IGF2R, MTHFD2, TNFRSF10B, ALDH3B1, CUEDC2, EHD4, AXIN1, ITGB5, NGFR

Decreased expression (222):
CDC20, IARS2, NT5DC2, CCNB2, PLK1, ISOC1, TCTN1, ZW10, CEBPA, MAPK13, TLCD3A, PSRC1, CCNA2, ICAM3, CCNB1, TIMM9, SLC7A5, DDX3Y, CDK1, TOP2A, ADI1, HMGCS1, ANKRD10, POLE2, RXYLT1,
HMGCR, DDIT4, RUVBL1, ZNF586, AURKB, FASTKD5, ST6GALNAC2, MRPS2, LDHD, CDKN3, ITGAE, UBE2C, PSMG1, KDM3A, PDZD2, ALG6, RPIA, HSD17B11, PECR, NLRP2B, DHX29, LBR, RFC2, LAGE3, UBE2S,
ARID5B, ABCB6, ITFG1, MELK, DLGAP5, SLC25A13, BIRC5, MRPL12, SCAND1, HSPA8, BUB1B, IDH1, ASPM, G3BP1, LYSET, B4GAT1, NCAPD2, TMED10, NUP37, KIF4A, TRMT5, MAD2L1, SLC37A4, NENF, NFKBIA,
C5, NFIL3, UBE3C, GPATCH2, NIT1, UBE2M, HMGN2, TMEM109, FDFT1, HMMR, RFPL2, UQCRFS1, RIOX1, CLDN15, MRPL4, AKR7A2, PROS1, AGMAT, ARFIP2, ATP6V1D, CHL1, LSM6, AGL, SNRNP40, CHRNA9,
FGFR4, RNF123, CA14, NLRX1, MYC, GRPR, VAV3, MRPS7, CENPA, PIP5K1B, BCL7C, LYRM1, MYCBP, LIN7B, CSTF3, PRMT1, CXCL2, PCK2, CCDC92, NEK2, FBXL4, ZNF559-ZNF177, ELAVL1, CPSF4, TESK2,
HBQ1, PEPD, GATA4, CER1, ZNF154, PRR7, EPHA1, MDH2, MSH6, POP5, PRDX4, LY86, INTS3, PTTG1, SMAD5, GABRA4, ENOPH1, ADGRE1, RPP38, PGRMC1, PAEP, TRIM28, ENDOG, TTPAL, MAPK9,
SLC25A20, POLR1G, UBAC1, SP4, PRUNE1, CYB5R1, GCH1, PNPLA3, BCAS3, LOC128966622, PTGES3, CCNF, PIPOX, ARF5, PARM1, PYCR3, DIO3, SH3D19, WWOX, TFDP1, FAM184A, HYOU1, ODF2, PSME2, H2AX,
KEL, KCNN1, TBC1D31, CYP26A1, MEGF9, GTF2A2, TMEM260, TMEM164, EEF2KMT, TMEM161A, RPS6KC1, RIMBP2, CCNE1, THAP11, ACTR10, CUZD1, RFPL3, LIN28A, HEBP1, CD53, GNG7, GINS2, TPX2, XK, FHIT,
PYCR1, SPHK2, CCKBR, ECH1, CENPE, RLF, KIF18B, NUP88, ERCC4, FPGT, SUCLG2, ANKRD55, NAA15, GYG2, HMCES, PXMP4, PTGDR, NLGN4Y, TSEN34, PSMD6, CEBPG, PTCD1
